Organism: Homo sapiens
Source: Enrichr library LINCS L1000 Ligand Perturbations
Set type: genes differentially expressed after treatment with a ligand
Resource: https://clue.io/

Up-regulated or higher (153):
CXCL8, IFNGR2, KLF4, SAT1, VCAM1, CCR7, RELB, CX3CL1, TNFAIP8, CD74, ICAM1, GCH1, SLC43A3, TNFRSF10B, ROBO1, CDV3, STAP2, EFNA1, MARCKS, TNFAIP3, CTSB, MMP10, CDKN1A, SDC4, ATP1B1,
MAP4K4, CD83, CCL2, BIRC2, CXCL5, GNA13, IL6ST, IL6, IKBKE, PLAUR, APOL3, CXCL2, SOD2, IL32, PDE4B, LTB, LAMC2, STAT6, DLC1, RCAN1, PTX3, TICAM1, TCIM, RNF19B, MCL1,
RGS1, ZFAND5, SLC2A6, SIRT3, BCL2A1, MMP1, TRAF1, G0S2, TFPI2, RIPK2, HBEGF, NAMPT, CLIC4, SERPINA1, SFTPB, PRKCD, COPA, MMP14, SPARC, LAMB3, MAP3K8, CEBPD, TNFSF10, BCL6, C6orf62,
IL2RG, CXCL13, SRPRA, CD47, CXCL6, IL1A, CCL20, NAB1, CD44, NINJ1, TNFRSF9, RASGRP1, BHLHE40, NFKBIA, SOX4, NFKB2, ZC3H12A, IFIH1, PPIF, CYLD, EHD1, SERPINE1, MMP9, DRAM1, TNIP1,
BCL3, DDX3X, CD55, SGK1, VEGFA, TNFAIP6, CXCL1, KYNU, IRF1, SELE, TNFAIP2, ATF3, REL, CTSS, IL27RA, ZFP36L2, WTAP, ANPEP, NFKBIE, NFKB1, CSF1, PLAU, SNAP23, CXCL10, IL1B,
HOPX, CD59, BIRC3, CSF2RB, INHBA, MAFF, BTG3, ACTR2, BMP2, MREG, GBP1, WARS1, PTGS2, FN1, MMP12, CXCL11, JUNB, TAPBP, TNF, KLF6, ETS1, CSF2, ATP13A3, CXCL3, RND1,
RFTN1, LITAF, TAGLN2

Down-regulated or lower (165):
OLFML3, RRAGD, LSM5, VLDLR, PPP1R3C, DSP, H2AZ2, MAP1B, THAP11, GPC1, FLRT2, SAP30, COCH, REEP1, ACP3, NPY, TECR, IRAK1, TMSB15A, CAV1, SETBP1, GNA11, GPX2, FGF13, KANK2,
SLN, TOP2A, MAP7, CHRDL1, ID1, AKR7A2, HGD, GPX3, ARHGAP29, KRT8, AXL, MBP, RNASE6, EPHX1, HEBP2, EIF1AY, CFD, IGF1, TFF1, FHL1, PBK, ZIC1, KIAA0485, MS4A4A, ITPRID2,
NR2F2, SPARCL1, ITGA7, MN1, RNF43, BEX1, EEF1A2, TOX3, ZBTB38, OLFM4, PDGFRA, MAN1A1, ZCCHC24, MFAP4, KIF20A, PBX1, ENC1, GFOD1, ETV1, IL18, SERPINB6, CDKN3, HMGB3, SH3BP4, RHOBTB3,
IFI6, MYB, ADGRG6, AKR1C3, CRIM1, DLGAP5, RHOBTB1, TMEM47, ALDH3A2, BMI1, ITGB4, ADAMTS1, KRT19, TSPAN8, DPT, MLPH, MEF2C, GALC, NEFH, DR1, SPC25, CENPA, AHNAK2, ZNF423, TPD52L1,
ALDH1A1, LOC100272216, PRSS2, DDAH2, HES1, ANKMY2, TST, COQ8A, TSPAN13, DEPTOR, CD24, PDLIM3, DKK1, LEPR, GULP1, CEMIP2, PRKCB, ANXA3, SORBS1, LMO2, GPSM2, EFNB2, AGR2, RCAN2, NMU,
BMP4, QDPR, LUM, TSPYL5, PDZRN3, REG3A, ADCY1, MTCL1, GNG11, ACSM3, STMN2, STON1, AK4, PSRC1, NHERF1, ABCA8, PTGIS, ADH1B, DDIT4, MSRB2, LGR5, DNAJB1, CHN2, CALM1, PRC1,
PROM1, NPY1R, IRS1, TIMP4, NFIB, TXNIP, RACGAP1, PPP3CA, TBC1D16, TUBA4A, DACH1, PLAAT3, CELSR2, ALDH3A1, GATA3

Set: TNFA-MDAMB231
